Organism: Mus musculus
Source: Enrichr library Drug Perturbations from GEO 2014
Set type: genes differentially expressed after treatment with a drug or compound
Resource: http://www.ncbi.nlm.nih.gov/geo/

Up-regulated or higher (118):
- Ager (advanced glycosylation end product-specific receptor)
- AI506816 (expressed sequence AI506816)
- Aldoa (aldolase A, fructose-bisphosphate)
- Anxa2 (annexin A2)
- App (amyloid beta precursor protein)
- Arf1 (ARF GTPase 1)
- Arl6ip1 (ADP-ribosylation factor-like 6 interacting protein 1)
- Atp6v0c (ATPase, H+ transporting, lysosomal V0 subunit C)
- B2m (beta-2 microglobulin)
- Bpifb1 (BPI fold containing family B, member 1)
- C3 (complement component 3)
- Calm1 (calmodulin 1)
- Calm2 (calmodulin 2)
- Ccl3 (C-C motif chemokine ligand 3)
- Ccl9 (C-C motif chemokine ligand 9)
- Cd14 (CD14 antigen)
- Cd74 (CD74 antigen (invariant polypeptide of major histocompatibility complex, class II antigen-associated))
- Cdh5 (cadherin 5)
- Cebpb (CCAAT/enhancer binding protein beta)
- Chi3l1 (chitinase 3 like 1)
- Clic4 (chloride intracellular channel 4)
- Cox7c (cytochrome c oxidase subunit 7C)
- Cp (ceruloplasmin)
- Cst3 (cystatin C)
- Cstb (cystatin B)
- Cxcl2 (C-X-C motif chemokine ligand 2)
- Cyc1 (cytochrome c-1)
- Cyp2f2 (cytochrome P450, family 2, subfamily f, polypeptide 2)
- Dnaaf10 (dynein axonemal assembly factor 10)
- Dusp1 (dual specificity phosphatase 1)
- Eef1a1 (eukaryotic translation elongation factor 1 alpha 1)
- Fscn1 (fascin actin-bundling protein 1)
- Fth1 (ferritin heavy polypeptide 1)
- Ftl1-ps2 (ferritin light polypeptide, pseudogene 2)
- Gapdh (glyceraldehyde-3-phosphate dehydrogenase)
- Gm14438 (predicted gene 14438)
- GM19491
- Gnai2 (G protein subunit alpha i2)
- Gnas (GNAS complex locus)
- Gpx3 (glutathione peroxidase 3)
- Gsn (gelsolin)
- H2-K1 (histocompatibility 2, K1, K region)
- Hba-a1 (hemoglobin alpha, adult chain 1)
- Hbb-bs (hemoglobin, beta adult s chain)
- Hdgf (heparin binding growth factor)
- Hk1 (hexokinase 1)
- Hmox1 (heme oxygenase 1)
- Hp (haptoglobin)
- Hsp90ab1 (heat shock protein 90 alpha (cytosolic), class B member 1)
- Ier3 (immediate early response 3)
- Il1b (interleukin 1 beta)
- Il1rn (interleukin 1 receptor antagonist)
- Inmt (indolethylamine N-methyltransferase)
- Jund (jun D proto-oncogene, AP-1 transcription factor subunit)
- Lcn2 (lipocalin 2)
- Lrg1 (leucine-rich alpha-2-glycoprotein 1)
- Lyz1 (lysozyme 1)
- Mgp (matrix Gla protein)
- Msn (moesin)
- Psap (prosaposin)
- Mthfs (5, 10-methenyltetrahydrofolate synthetase)
- Muc1 (mucin 1, transmembrane)
- Myl12b (myosin, light chain 12B, regulatory)
- Npc2 (NPC intracellular cholesterol transporter 2)
- Orm2 (orosomucoid 2)
- Pigr (polymeric immunoglobulin receptor)
- Plk3 (polo like kinase 3)
- Ppia (peptidylprolyl isomerase A)
- Prdx1 (peroxiredoxin 1)
- Ptms (parathymosin)
- Reg3g (regenerating islet-derived 3 gamma)
- Rpl10 (ribosomal protein L10)
- Rpl19 (ribosomal protein L19)
- Rpl21 (ribosomal protein L21)
- Rpl27a (ribosomal protein L27A)
- Rpl34 (ribosomal protein L34)
- Rpl41 (ribosomal protein L41)
- Rpl5 (ribosomal protein L5)
- Rpl7a (ribosomal protein L7A)
- Rpl8 (ribosomal protein L8)
- Rplp0 (ribosomal protein lateral stalk subunit P0)
- Rplp1 (ribosomal protein lateral stalk subunit P1)
- Rps15a (ribosomal protein S15A)
- Rps17 (ribosomal protein S17)
- Rps19 (ribosomal protein S19)
- Rps2 (ribosomal protein S2)
- Rps23 (ribosomal protein S23)
- Rps24 (ribosomal protein S24)
- Rps27a (ribosomal protein S27A)
- Rps27rt (ribosomal protein S27, retrogene)
- Rps28 (ribosomal protein S28)
- Rps3 (ribosomal protein S3)
- Rps5 (ribosomal protein S5)
- S100a6 (S100 calcium binding protein A6 (calcyclin))
- Saa3 (serum amyloid A 3)
- Scd1 (stearoyl-Coenzyme A desaturase 1)
- Scgb1a1 (secretoglobin, family 1A, member 1)
- Selenof (selenoprotein F)
- Sftpb (surfactant associated protein B)
- Sftpc (surfactant associated protein C)
- Slc34a2 (solute carrier family 34 (sodium phosphate), member 2)
- Snrpb (small nuclear ribonucleoprotein B)
- Sprr1b (small proline-rich protein 1B)
- Tmem176b (transmembrane protein 176B)
- Tmsb10 (thymosin beta 10)
- Tmsb4x (thymosin, beta 4, X chromosome)
- Tpt1 (tumor protein, translationally-controlled 1)
- Tram1 (translocating chain-associating membrane protein 1)
- Tuba1a (tubulin, alpha 1A)
- Tuba1b (tubulin, alpha 1B)
- Tuba1c (tubulin, alpha 1C)
- Tubb5 (tubulin, beta 5 class I)
- Ubb (ubiquitin B)
- Ubc (ubiquitin C)
- Vamp8 (vesicle-associated membrane protein 8)
- Wdr1 (WD repeat domain 1)
- Ybx1 (Y box protein 1)
- Ywhaz (tyrosine 3-monooxygenase/tryptophan 5-monooxygenase activation protein, zeta polypeptide)

Down-regulated or lower (126):
Pvalb, Mrps18a, Rpl18, Gas6, M18837, AI153421, Pcid2, Phlda3, Eif4a2, Ltbp4, Rhob, Gm10845, LOC676708, Matr3, Cebpd, Mxd4, Nrp1, Ece1, Dcaf12, Anxa1, Tff1, Ei24, Mdm2, Pdgfra, Csnk1d,
Plac8, AI451701, Cbfb, Abhd16a, Gm12191, Pip4k2c, Slc3a2, Gata2, Copb2, Gfpt2, Tax1bp1, Gsk3a, LOC544903, Ube2l3, Exosc5, Tapbp, Vwf, Tagln2, Gltp, AI837905, Mfge8, Btg2, Rnasek, Arl2bp, Cav1,
Gm9292, Bpgm, Atp2a3, Nr5a1, Mt2, Atox1, Nomo1, Atp1a1, Hbb-b2, Klf9, Cdkn1a, Sprr2e, Elovl5, Prkcz, Htra2, Prnp, Igfbp6, Ctsd, 101165_AT, Lmo7, Sf3a2, U2af2, Gstm2, Lmna, Surf4,
Alas2, H3f3b, 102098_AT, Tacstd2, Crip2, Hsp90aa1, Or13j1, Atp6v0e2, Hgs, Anxa6, 162440_R_AT, Sct, Serpina3n, Stom, Arln, Timp3, Ccnd1, Ica1, Tln1, Gpi1, Pla2g1b, Pla2g12a, BC094435, Mapk3, Tceal9,
Reep5, Cyp2b10, Wbp1, Polr2a, Mapt, Sbds, Sod3, Rpn2, Acvrl1, Sar1a, Scn1b, Sft2d1, Ndufv1, Ceacam2, Flii, Itpkb, Mypop, AV336987, Fmo1, H6pd, Z22552, Cbfa2t3, Ndufb7, Aplp2, Slc30a3,
S100a14

Set: bleomycin mus musculus gpl81 c57bl6j gds251 chdir
Study: GDS251
